Organism: Homo sapiens
Source: Enrichr library RummaGEO DrugPerturbations 2025
Set type: genes differentially expressed after treatment with a drug or compound
Resource: https://rummageo.com/

Up-regulated or higher (1061):
AASS, ABCC3, ABLIM3, ABRAXAS1, ACAA2, ACACA, ACP6, ACTR1B, ADAM15, ADAMTS12, ADAMTS20, ADCY6, ADD2, ADD3, ADGRE1, ADGRG6, ADIPOR1, ADIPOR2, AEN, AFAP1L1, AGPS, AGR2, AGTPBP1, AHCYL1, AIFM2,
AJAP1, AJUBA, AKR1B1, AKR1C1, AKR1C2, ALDH2, ALDOC, ALPK2, AMFR, ANKH, ANKIB1, ANKRD1, ANKRD11, ANKRD18A, ANKRD20A1, ANO10, ANO6, ANOS1, ANXA5, ANXA6, AP1S1, AP1S2, AP2B1, APAF1, APBA2,
APEH, APH1A, APH1B, APLN, APLP1, ARG2, ARHGAP21, ARHGAP28, ARHGDIB, ARHGEF1, ARHGEF10, ARHGEF15, ARHGEF2, ARHGEF26, ARHGEF28, ARHGEF5, ARID3B, ARL5A, ARL8A, ARPIN-AP3S2, ARRDC3, ASAH1, ASNS, ASPH, ATF3,
ATF4, ATG7, ATL1, ATP11A, ATP1A3, ATP1B1, ATP2A2, ATP5PF, ATP6V0E2, AXL, B3GALT5, B3GLCT, B4GALT6, BAHD1, BAIAP2L1, BCAR3, BCL11A, BCL2L1, BCL9L, BEX3, BFSP1, BLVRA, BLZF1, BMPR1A, BRD9,
BRPF3, BUD23, BZW2, C12orf75, C17orf75, C1D, C1orf94, C21orf58, C3orf18, C5orf58, C6orf120, CA8, CACNA1A, CACNG4, CADM3, CADPS2, CAMK4, CAPN2, CARD11, CARHSP1, CASP4, CBX3, CCDC152, CCDC169-SOHLH2, CCDC8,
CCDC88C, CCNDBP1, CCNG1, CCZ1B, CD109, CD22, CD24, CD33, CD5L, CD9, CDH11, CDH13, CDH4, CDKN2A, CDKN2B, CEBPG, CENPB, CENPV, CEP43, CEP76, CERS2, CERS6, CES2, CFH, CHAC1,
CHD7, CHI3L1, CHLSN, CHMP1B, CHRDL1, CHRFAM7A, CHSY3, CLEC2L, CLIP3, CLMN, CLMP, CLU, CMBL, CNDP2, CNIH3, CNNM1, CNNM2, CNTNAP3, CNTNAP4, COASY, COG2, COL15A1, COL4A6, COL8A1, COPZ2,
COQ2, COX7B2, CPA4, CPEB2, CRTAP, CRYZ, CSAG1, CSPG4, CSRNP2, CT45A1, CT83, CTAGE8, CTIF, CTNNAL1, CTNND2, CUEDC1, CXCL10, CXorf49B, CYB5R2, CYBRD1, CYCS, CYP51A1, CYRIA, CYTH3, CYYR1,
DAG1, DAGLA, DAPK1, DBF4, DBNL, DCAF4L2, DCBLD2, DCDC2C, DCLRE1A, DDAH1, DDX53, DENND2A, DENND4B, DEPDC1B, DGAT2, DGKA, DGKG, DHCR24, DHCR7, DHRS9, DIP2C, DISC1, DLGAP1, DMKN, DMRTA1,
DNAAF9, DNAJC15, DNAJC9, DOCK10, DOP1B, DPPA2, DPY19L1, DPY19L3, DPYSL2, DR1, DRICH1, DUSP22, DUSP3, DUSP4, DUSP5, DUSP6, DYDC2, DYSF, E2F4, EDA, EDNRB, EFEMP2, EFNB1, EGFLAM, EGLN3,
EHD1, EIF1AX, EIF4EBP2, ELL2, ELMO1, ELOF1, EMP2, ENAH, ENDOD1, ENOPH1, ENPP4, EPAS1, EPHA2, EPHB6, EPHX1, ERGIC1, ERICH3, ERLIN1, ERMARD, ERMP1, ERRFI1, ESPL1, ESYT1, ETF1, ETV4,
ETV5, EXOC3, EXTL3, EYA4, EZH2, EZR, F11R, F13A1, FAABTP, FAIM2, FAM110C, FAM111B, FAM120A, FAM120AOS, FAM133A, FAM149B1, FAM178B, FAM180A, FAM20C, FAM219A, FAM78B, FAM81A, FAM90A16, FAM90A17, FAM9A,
FAM9B, FAN1, FANCC, FANCI, FASN, FBLN2, FBN2, FBXL17, FBXL18, FBXL7, FBXO41, FCGBP, FDFT1, FDPS, FGF1, FGF12, FGFR2, FHIP1A, FLOT2, FLRT2, FLT1, FLT4, FMNL1, FMO3, FOXA2,
FOXR2, FRMD1, FSCN1, FUBP1, GABRA3, GAGE13, GALE, GALNT15, GALNT5, GALNT8, GBA3, GCLM, GCNT3, GDPD5, GIMAP2, GIMAP6, GIT1, GLCE, GLTP, GLYR1, GNG2, GNPDA1, GOLGA8H, GOLT1A, GPAT3,
GPD2, GPN3, GPNMB, GPR137B, GPSM3, GPT2, GRAMD2B, GSDME, GSPT2, GSR, GSTM4, GTF3C6, GYPC, GYS1, H3-3B, HACD1, HAUS1, HAUS4, HDDC3, HDX, HEBP2, HECW1, HEXA, HEY1, HIBADH,
HKDC1, HLA-DRB4, HMGA1, HMGA2, HMGB2, HMGCR, HMGCS1, HMGN1, HMMR, HMX2, HMX3, HOMER2, HOXA9, HOXB2, HOXB4, HOXD3, HRH2, HRNR, HS6ST3, HSD11B1, HSPA12B, HSPB8, HUS1, HYCC1, HYI,
IARS1, ID3, ID4, IDH1, IDI1, IDS, IFFO1, IFIT5, IFT22, IGF2BP2, IGSF1, IL11, IL17RC, IL7R, ILDR2, IMPA2, INPP5F, INTS1, INTS15, IPO8, IRS1, IRS2, IRX2, IRX6, ISCU,
ITGA1, ITGA10, ITGA3, ITGA6, ITGAD, ITPR3, IVNS1ABP, JAG1, JCAD, JDP2, JPH2, JPH3, JPT2, JUN, KATNA1, KCNH1, KCNK9, KCNMA1, KCNN3, KCNQ3, KCTD14, KIAA1217, KIAA1549L, KIF15, KIF16B,
KIF21A, KIF21B, KIF26A, KIF7, KIFAP3, KISS1, KLF4, KLF6, KLHDC7A, KLK6, KLRC3, KRT18, KRT80, KRT86, KSR2, KYAT3, L1CAM, LAMA1, LAMB3, LAMP5, LARS2, LBR, LDLRAD4, LDOC1, LGALS3BP,
LGR5, LHFPL6, LIFR, LIMK2, LMBR1, LMCD1, LOC102724560, LOXL3, LPCAT4, LPIN2, LPL, LRATD2, LRFN5, LRP5, LRP8, LRRC20, LRRC57, LRRC63, LRWD1, LSAMP, M6PR, MAGEA1, MAGEA12, MAGEA6, MAGEB1,
MAGEB2, MAGEC1, MAN1A1, MAPDA, MAPK3, MAPK9, MARCHF9, MARS1, MAT1A, MATR3, MBD1, MBOAT1, MBOAT7, MBTPS2, MCTP1, MEAK7, MEIS3, MELK, METRN, METTL4, MGLL, MGMT, MICALL1, MINDY1, MITF,
MKRN3, MMAB, MMP2, MPPE1, MPRIP, MRM2, MRPS6, MSMO1, MSX2, MT1G, MTG1, MTHFD1L, MTMR1, MTMR12, MTMR9, MTUS1, MTX2, MUSK, MVD, MVK, MXD3, MXRA8, MYH10, MYL12A, MYO19,
MYO5B, NALF1, NALF2, NAMPT, NAP1L1, NAP1L2, NAP1L3, NARS1, NCAM1, NCAPG, NDE1, NDN, NDOR1, NDUFV2, NDUFV3, NEBL, NECTIN3, NEFH, NEMP2, NEO1, NHS, NHSL2, NHSL3, NIBAN1, NID1,
NIPSNAP2, NLGN4X, NLRP5, NMT2, NNT, NPC1, NPC2, NPFFR2, NPTN, NPTX2, NPTXR, NQO1, NRG2, NRSN2, NSD2, NSUN5, NT5E, NTM, NUDT10, NUDT19, NUPR1, NXF2, OAS3, OCLN, OGFRL1,
OIT3, OLFML1, OLFML3, OPN3, OPRK1, OR1R1, OR2A7, OR3A1, ORAI2, OSBPL10, OSBPL3, OSBPL8, OSER1, OSMR, P2RX7, PAGE2B, PAGE5, PAK4, PAMR1, PAQR3, PAQR8, PARVA, PASD1, PATJ, PAWR,
PCDHA4, PCDHB11, PCDHB16, PCDHGC3, PCK2, PCNA, PCNX3, PCYT1B, PCYT2, PDLIM1, PDPN, PDPR, PEA15, PECAM1, PEX19, PEX6, PFKFB2, PGAP4, PHACTR1, PHC1, PHC2, PHF8, PHGDH, PHKB, PHLPP1,
PI4K2A, PIGG, PIGM, PIGN, PIGW, PIWIL1, PKHD1, PKM, PKMYT1, PKP2, PLAAT3, PLCD3, PLEKHA5, PLEKHA8, PLOD3, PLPP4, PLXNA2, PLXNA4, PM20D2, PMAIP1, PNMA5, PNMA6A, POC1A, PODXL, POGLUT3,
POLD1, POLR2J3, POPDC3, PORCN, POTEE, PPA1, PPARG, PPARGC1A, PPIP5K2, PPP1R14A, PPP1R15A, PPP1R26, PPP2R2B, PPP4R1, PRAG1, PRAME, PRELID1, PRELID3A, PREX1, PRICKLE1, PRKAG2, PRKCD, PRKD1, PRKX, PRNP,
PROSER1, PROSER2, PRPF40B, PRR20E, PSAT1, PSD3, PSMG2, PSPH, PTCH1, PTGFRN, PTPN18, PTPN2, PTPN9, PTPRB, PTPRF, PTPRM, PTPRR, PTTG1IP, PURA, PVR, PYCR1, RAB11A, RAB27A, RAB27B, RAB3IP,
RAB6C, RAD17, RAD51C, RARRES2, RASEF, RBCK1, RBM24, RBMS2, RCAN2, RCSD1, RELCH, RELN, REPIN1, REPS1, RFFL, RFX7, RHEB, RHOBTB3, RHOXF2B, RIMBP2, RMI2, RMND5B, RNASE1, RNF115, RNF144A,
RNF145, RNF17, RNF38, RNF43, RNGTT, RPL10L, RPRM, RPS2, RREB1, RRP12, RRP9, RSPO4, RSPRY1, RYR3, S100A10, S100A4, SAGE1, SALL1, SAMD5, SASH1, SC5D, SCARA3, SCARF2, SCIN, SCML2,
SCRN1, SCUBE1, SDC2, SDK1, SDR16C5, SDR42E1, SEC22C, SEH1L, SEMA4D, SEPTIN10, SERINC2, SERPINB6, SERPINB8, SESN2, SESTD1, SETD1B, SETD3, SFMBT2, SFXN2, SGMS1, SGPL1, SH2D5, SH3PXD2B, SHROOM2, SHROOM3,
SHTN1, SIGLEC15, SIRAL1, SKIC2, SLAIN1, SLAMF7, SLC12A6, SLC15A4, SLC16A2, SLC1A4, SLC1A5, SLC20A1, SLC22A3, SLC23A1, SLC25A23, SLC25A26, SLC25A43, SLC26A2, SLC2A3, SLC35D2, SLC35F3, SLC35F5, SLC38A1, SLC39A14, SLC39A8,
SLC43A3, SLC45A2, SLC46A3, SLC6A1, SLC7A11, SLCO1B3, SLTM, SLX4, SMAD2, SMARCD1, SMG5, SMOC2, SMOX, SNAPC1, SNRPN, SNX1, SNX19, SNX2, SNX29, SNX7, SNX8, SOAT1, SOAT2, SOCS3, SOD3,
SORBS3, SORCS3, SORL1, SOX12, SPATA31D1, SPCS1, SPG11, SPINDOC, SPIRE1, SPRED1, SPRED2, SPRED3, SPRY2, SPRY4, SPTBN5, SQLE, SREBF2, SRPX, SRPX2, SSBP2, SSX1, SSX2, SSX2B, SSX3, SSX4B,
ST6GAL1, ST8SIA2, STAC, STAG3, STARD9, STIMATE, STRBP, STS, STT3B, STX1A, STX3, STXBP5, SUB1, SULF2, SUSD2, SV2A, SYNPO, SYPL1, SYT16, SYT9, SYTL5, TAF6, TAGLN, TANK, TBC1D9,
TBC1D9B, TBL1X, TBX20, TBX3, TBX5, TCEAL2, TCERG1L, TCTN3, TDRD5, TDRD7, TECPR1, TENM2, TEX11, TEX13C, TFE3, TFF3, TFRC, TGFB2, TGFBR1, TGIF1, THOC1, THUMPD3, TIAM1, TIE1, TKFC,
TKT, TLE1, TLN1, TLR4, TM7SF3, TMC6, TMED4, TMEM132D, TMEM168, TMEM233, TMEM255B, TMEM268, TMEM273, TMEM33, TMEM62, TMEM87B, TMTC2, TNRC18, TOMM20, TOX4, TP53, TP53TG3F, TP73, TPBG, TPD52,
TPTE, TRAPPC14, TRHDE, TRIB2, TRIB3, TRIM2, TRIM28, TRIM6-TRIM34, TRIM69, TSC2, TSC22D2, TSHZ2, TSNARE1, TSPAN14, TSPAN15, TSPAN3, TSPAN7, TTR, TUSC3, TXNL1, TXNRD1, TYMS, TYRO3, UAP1L1, UBA2,
UBE2E3, UBE2G2, UBE2QL1, UBE3B, UBL4A, UBQLN2, UBTD2, UIMC1, UNG, UROS, USP14, VARS1, VAT1L, VAX1, VCAN, VCX, VCX3A, VEGFB, VEZT, VLDLR, VPS26A, VPS26C, VSIG10, VSIG2, VSTM4,
VWA8, WARS1, WDR55, WDR6, WDR62, WDR7, WNT7B, WWC3, WWOX, XAGE1A, XAGE2, XAGE3, XAGE5, XKR6, ZBTB39, ZC4H2, ZDBF2, ZDHHC3, ZFP36, ZIK1, ZNF157, ZNF200, ZNF205, ZNF215, ZNF22,
ZNF229, ZNF257, ZNF268, ZNF28, ZNF311, ZNF347, ZNF354B, ZNF367, ZNF382, ZNF395, ZNF415, ZNF420, ZNF423, ZNF496, ZNF506, ZNF516, ZNF518B, ZNF525, ZNF528, ZNF532, ZNF544, ZNF595, ZNF600, ZNF621, ZNF625,
ZNF677, ZNF681, ZNF699, ZNF703, ZNF730, ZNF761, ZNF813, ZNF816, ZNF91, ZNG1E, ZSWIM6

Down-regulated or lower (1221):
ABCA1, ABCA2, ABCA5, ABCC9, ABCE1, ABHD4, ABHD8, ABLIM1, ABR, ABTB2, ACADVL, ACD, ACIN1, ACP3, ACSL1, ACTA2, ACTN1, ACTR10, ACTR2, ACTR3, ADA, ADAM12, ADAM19, ADAM9, ADAMTS1,
ADAMTS14, ADAMTS6, ADAMTS7, ADAMTS8, ADAMTSL1, ADCY7, ADGRA3, ADGRE5, ADGRF4, ADGRL1, ADM, ADPRH, AFAP1, AFF3, AGMO, AHR, AIFM1, AIM2, AK3, AK4, AKAP10, AKAP8, AKIRIN1, ALDH18A1, ALDH1A3,
ALDH1B1, ALDH1L1, ALDH3A1, ALG2, ALKBH1, ALKBH5, AMACR, AMBRA1, AMPD2, AMZ2, ANGPT1, ANK3, ANKFY1, ANKRD29, ANKRD44, ANTXR2, AP2A2, AP3D1, API5, APOA5, APOBEC3B, APOBEC3C, APOLD1, APPBP2, AQP4,
ARAP1, ARAP3, ARCN1, AREG, ARFGAP1, ARFGAP3, ARFIP2, ARHGAP1, ARHGAP17, ARHGAP29, ARHGAP32, ARHGAP44, ARHGEF19, ARID5A, ARID5B, ARL4C, ARMCX2, ARNT2, ARPC2, ARPC4-TTLL3, ARRB2, ASB1, ASIC1, ASL, ASMTL,
ATG13, ATL2, ATP10D, ATP11C, ATP2C1, ATP5PD, ATP6V1C1, ATP6V1D, ATP8B1, ATPAF1, AXIN2, AZIN2, B3GNT9, B4GALT1, B9D1, BABAM1, BACC1, BAIAP2, BAMBI, BASP1, BCAS3, BCAT1, BCCIP, BCL6B, BCORL1,
BDH2, BDKRB2, BET1, BET1L, BHLHA9, BID, BMF, BOP1, BORCS6, BRIP1, BSDC1, BTN3A2, C11orf24, C11orf58, C17orf100, C1GALT1C1, C1QBP, C1QTNF1, C1QTNF5, C1R, C1S, C2CD2, C3orf38, C5orf46, C8orf82,
CA12, CACHD1, CACNA1C, CACNA2D1, CADM1, CADM2, CADPS, CALD1, CALHM5, CALU, CAMK2N1, CAMKK1, CAMTA2, CAP1, CAPNS2, CAPRIN1, CAPZB, CARD10, CARD16, CARM1, CASKIN2, CATSPERT, CBLIF, CBX6, CCDC117,
CCDC190, CCDC47, CCDC80, CCL2, CCL7, CD320, CD44, CD55, CD59, CD68, CD82, CDC37, CDC37L1, CDC42EP4, CDCA7L, CDH18, CDH2, CDH6, CDK15, CDK2AP1, CDKN1C, CDKN3, CDR2L, CELSR3, CEMIP,
CEND1, CEP95, CERK, CFB, CFH, CFL2, CGGBP1, CHCHD10, CHD3, CHD8, CHMP2B, CHPF2, CHRAC1, CHST10, CHST3, CHURC1, CITED4, CKAP2L, CLBA1, CLDND1, CLEC12B, CLN5, CLSTN3, CLTC, CLUH,
CMKLR2, CMPK1, CNIH1, CNKSR3, CNTN1, CNTROB, COBLL1, COG1, COL18A1, COL1A1, COL5A1, COL6A1, COL6A2, COLGALT1, COMMD9, COPB1, COPB2, COPG1, COPS8, COQ10B, CORO1C, COX10, CPA4, CPOX, CPSF2,
CRCP, CREB3L1, CREB3L2, CREB5, CRIM1, CRIP2, CRK, CST1, CTAG1A, CTDNEP1, CTHRC1, CTSA, CTSC, CTSZ, CUL7, CXCL12, CXCL8, CYB561, CYB5A, CYB5D1, CYB5D2, CYFIP2, CYP20A1, DAAM1, DAB2IP,
DACT1, DAPK3, DAZAP2, DCAF16, DCAF5, DCAF7, DCBLD1, DDA1, DDB2, DDHD1, DDR1, DDX10, DDX3Y, DDX49, DEF6, DEPDC7, DEPP1, DERL1, DERL2, DGKD, DGKI, DGLUCY, DHRS4L2, DHRS7B, DHX33,
DHX40, DIO2, DIPK2A, DKK1, DLC1, DMBX1, DNAH5, DNAJB4, DNAJC22, DNER, DNM2, DNPEP, DPH1, DPP9, DPYD, DPYSL3, DRG2, DSEL, DTD2, DUSP9, DVL2, DVL3, EAPP, EBNA1BP2, ECE1,
ECM1, EDN1, EEF1D, EFEMP1, EFNB2, EFNB3, EFS, EIF2A, EIF2S1, EIF3E, EIF3H, EIF3M, EIF4A1, EIF4E2, EIF5A2, EIF5AL1, ELAC2, ELAVL1, ELOVL2, ELP2, ELP5, EMC1, EMC6, EML1, ENOSF1,
EPB41L2, EPDR1, EPGN, EPHA3, EPN2, EPS15L1, EPS8L2, ERCC3, ERLEC1, ERP44, ESM1, ESS2, ETS2, EVI2A, EXT1, EYA1, FABP5, FAM107B, FAM114A1, FAM167A, FAM32A, FAM91A1, FARSA, FASN, FAT4,
FBN1, FBXL13, FBXO3, FBXO32, FBXO34, FBXW9, FDXR, FERMT1, FERMT2, FERMT3, FGF11, FGF13, FGF5, FHL2, FIP1L1, FJX1, FKBP10, FLCN, FLII, FMN1, FNDC3B, FOXA3, FOXE1, FRMD4A, FRMD6,
FSD1, FSTL1, FTSJ3, FUCA2, FUT8, FXR2, FZD6, FZR1, GABARAP, GALC, GALNT1, GALNT10, GALNT17, GALNT18, GAMT, GAREM1, GAS2L1, GASK1B, GATA6, GATAD2A, GBE1, GBP1, GCNT1, GCNT2, GDAP1,
GEMIN4, GFM1, GGA3, GJA1, GKN1, GLIPR1, GLOD4, GLUL, GMFB, GMPPA, GMPR2, GNA11, GNA13, GNAI1, GNAO1, GNB1L, GNG12, GNPDA1, GNPNAT1, GOLGA8B, GORASP2, GPR68, GPR85, GPRC5A, GPRC5B,
GPS2, GPSM1, GRB10, GRB2, GREB1L, GRIN2A, GRINA, GRK5, GRSF1, GSTM1, GSTT1, GSTZ1, GUSB, H1-2, HAS3, HASPIN, HCN2, HDLBP, HEATR6, HECW2, HEG1, HERC4, HIP1, HIVEP3, HLA-B,
HLA-E, HLA-F, HLTF, HMGB3, HOOK2, HOXA11, HOXB7, HOXC8, HS3ST3B1, HS6ST1, HSP90AA1, HSPA12A, HSPB6, HSPG2, HTATIP2, HTR7, HTRA1, HTRA2, IDH2, IER2, IFI16, IFI44L, IFITM2, IGF2BP1, IGFBP3,
IKBIP, IL27RA, IL32, IMPACT, IMPDH1, INHBA, INHBB, INPP1, INPP4B, INPP5K, INTS2, IRF9, ITGA2, ITGA4, ITGA5, ITGB8, ITPK1, JAK1, JMJD8, JPT1, KANK2, KCNK15, KCNK2, KCNN2, KCTD11,
KCTD19, KDELR3, KDM1A, KDM6B, KHDRBS3, KHK, KHNYN, KIAA0753, KIF13A, KIF18A, KIF20B, KIF2C, KIFC3, KLF12, KLF7, KLHDC2, KLHL24, KLHL8, KPNA2, KRI1, KSR1, KXD1, LACTB, LACTB2, LAMA5,
LAMC1, LAMP2, LANCL2, LAPTM4B, LDB2, LDHA, LDLR, LDLRAD3, LGALS8, LGMN, LGR4, LHFPL2, LIF, LIMA1, LIMS1, LIPG, LLGL1, LMAN1, LOC102724023, LOX, LPAR1, LPCAT2, LPXN, LRP10, LRP3,
LUM, LY6K, LYPD1, LYPD6, MAB21L2, MACIR, MAEA, MAF1, MAGED1, MAN1B1, MANEAL, MAP1LC3A, MAP2K4, MAP2K7, MAP3K3, MAP3K6, MAP3K7CL, MAP4K5, MARCKS, MAST3, MATN2, MCTS1, MDFIC, MDK, MECOM,
MED6, MED8, MEF2C, MEGF6, MEOX1, METAP1, METTL16, METTL2A, MFAP2, MFAP3L, MFSD1, MFSD12, MIB2, MICB, MICOS10-NBL1, MID2, MINK1, MIS12, MIS18BP1, MLPH, MMAB, MMP12, MMP14, MMP24OS, MNT,
MOB2, MOGS, MOK, MORF4L1, MORF4L2, MOXD1, MPDU1, MPP4, MPP7, MPZL1, MRC2, MRM3, MRPL30, MRPL58, MRPS22, MRPS7, MSL3B, MTCH2, MTNAP1, MXD4, MYADM, MYBBP1A, MYCT1, MYEOV, MYH9,
MYO10, MYO1D, MYO1E, MYO9B, MYOCD, MYPN, NAALADL2, NACC2, NALCN, NANOS1, NANOS3, NAP1L5, NAT10, NAT9, NATD1, NAV1, NCBP3, NCDN, NCEH1, NCLN, NCS1, NDC1, NDEL1, NDUFA10, NEFL,
NEK7, NES, NEURL4, NFATC4, NFIA, NFIX, NHERF1, NID2, NIPAL2, NKAPL, NLGN2, NLGN4Y, NLRP1, NOL11, NOL4L, NPHP4, NPPC, NPRL3, NQO2, NR3C2, NRBP1, NREP, NRIP3, NRXN3, NUCB2,
NUDCD1, NUP160, NUP35, NUP85, NUP88, NXN, NXPH4, OLFML2A, OLFML2B, OPTN, OSBPL1A, OSCP1, OSR2, OXA1L, OXR1, P2RX5, P2RY2, P3H1, P3H2, P4HA1, P4HA2, P4HA3, PAAF1, PABPN1, PACS1,
PAFAH1B1, PALMD, PANK4, PANX2, PAPSS2, PARP10, PARP8, PBDC1, PBXIP1, PCBP3, PCCA, PCDH10, PCDH18, PCDH7, PCDH9, PCDHB16, PCDHB8, PCDHGA1, PCDHGA12, PCDHGB4, PCOLCE, PCOLCE2, PCYOX1, PCYOX1L, PDCD1LG2,
PDE1A, PDE1C, PDE4A, PDGFRA, PDHX, PDIA5, PDIA6, PDLIM5, PDZRN3, PELI1, PELI2, PELP1, PER1, PES1, PEX5L, PFAS, PFN1, PGM3, PGRMC1, PHF23, PICALM, PIGZ, PIMREG, PITPNA, PITPNC1,
PITPNM3, PITX1, PITX2, PKIA, PKN1, PLA2G4A, PLA2G4C, PLAT, PLAU, PLCL1, PLD2, PLD6, PLEKHG4B, PLEKHN1, PLK2, PLN, PLOD1, PLOD2, PLPPR2, PLPPR5, PLS3, PLSCR3, PLTP, PLXNB1, PMEPA1,
PMPCA, PNKD, PNN, PODXL2, POFUT2, POGLUT1, POLR1A, POLR2A, POLR3G, POU3F2, PPARD, PPIL2, PPM1A, PPM1H, PPP1R13L, PPP1R1B, PPP1R9A, PPP1R9B, PPP4R2, PPP6R2, PPT1, PPY, PRDX2, PREPL, PRKAR1A,
PRKCA, PRKCSH, PRKCZ, PRMT3, PRMT5, PRMT6, PRPF4, PRPF8, PRPS1L1, PRRC1, PRRX1, PRSS12, PRSS35, PSG5, PSG8, PSMB2, PSMB6, PSMB7, PSMC1, PSMC5, PSMC6, PSMD12, PSMD5, PSME2, PTGER2,
PTGFR, PTPRJ, PTPRQ, PTPRS, PTRH2, PTX3, PXDN, PXMP2, PYGL, QSOX2, QTRT1, R3HDM4, RAB1A, RAB2A, RAB3D, RAB3GAP1, RAB6B, RABEP1, RABGEF1, RABL6, RAD21, RALGDS, RANBP3, RANGRF, RAP1B,
RAP1GAP2, RASA3, RASGRP1, RASSF4, RBM23, RBM38, RBPJ, RCC2, RCN1, RDH11, RECQL5, RERE, RFLNB, RGMB, RGPD8, RGS9BP, RHOU, RIBC2, RIDA, RIGI, RIN1, RIN3, RIOK3, RIPK2, RNF114,
RNF149, RNF150, RNF167, ROBO1, RPL7L1, RPP25, RPS4Y1, RPS6KA2, RPS6KB1, RRBP1, RRM2, RRP7A, RTL6, RTN1, RTRAF, RUNX3, RWDD2B, RXRA, S1PR2, SACK1D, SAMD10, SAMTOR, SAT2, SATB2, SCAMP4,
SCAMP5, SCARB2, SCFD1, SCO1, SDC3, SDC4, SEC14L2, SEC23A, SEC24D, SEC31A, SEC61A1, SEC62, SELENOM, SELENON, SEMA3A, SEMA3C, SEMA3D, SEMA5A, SENP3, SEPTIN2, SEPTIN6, SERINC3, SERPINB2, SEZ6L2, SF3B1,
SFXN5, SH2D4A, SH3BGRL2, SH3GL1, SH3PXD2A, SHISAL1, SHPK, SHQ1, SIPA1, SIPA1L1, SIRPA, SLAMF8, SLC16A9, SLC1A1, SLC25A11, SLC25A19, SLC25A32, SLC25A37, SLC26A4, SLC2A12, SLC30A3, SLC35E1, SLC35E4, SLC35G6, SLC37A2,
SLC38A12, SLC39A10, SLC39A4, SLC39A6, SLC44A2, SLC46A1, SLC4A4, SLC4A7, SLC7A5, SLC7A8, SLC8A1, SLC9A1, SLFN11, SLIT2, SLIT3, SMAD3, SMARCA1, SMARCA4, SMARCD2, SMG6, SMIM29, SMIM44, SMPD1, SMURF2, SMYD4,
SNAI2, SND1, SNRPA1, SNRPD2, SNTB1, SNX18, SNX6, SNX9, SOCS5, SORBS2, SOS1, SOX9, SP100, SPACA9, SPAG1, SPAG7, SPATA20, SPDL1, SPECC1, SPHK1, SPOCD1, SPOCK1, SPTLC3, SPTY2D1, SQOR,
SRPRB, SRR, SRSF4, SS18, SSR1, SSR3, STAMBP, STAT6, STC2, STEAP1B, STIM2, STK11IP, STK17B, STK26, STK40, STMN3, STRADA, STRN3, STX5, STXBP6, SULT1B1, SUMO2, SUN2, SURF4, SYDE1,
SYNJ2, SYNPO2, SYTL2, SZRD1, TACO1, TAF9B, TANC2, TATDN1, TAX1BP3, TBC1D23, TBC1D31, TBC1D8B, TBX18, TBX2, TDG, TDRKH, TECR, TEX2, TFPI, TFPI2, TGFB3, TGFBI, TGM2, THAP1, THBS1,
THBS3, THOP1, TIMM22, TIMM44, TIMP2, TIPARP, TLCD3A, TLE3, TLK2, TM9SF1, TM9SF4, TMED10, TMEM107, TMEM127, TMEM200A, TMEM214, TMEM237, TMEM248, TMEM256, TMEM39A, TMEM47, TMEM50A, TMEM64, TMEM94, TMPRSS15,
TMTC1, TNFAIP6, TNFRSF11A, TNFRSF19, TNFSF13, TNNT1, TOM1, TOM1L2, TOX, TP53I11, TP53INP2, TPGS1, TPGS2, TPM1, TPM2, TPM4, TPST1, TRABD2A, TRAM1, TRAM2, TRIM16, TRIM59, TRIR, TRMT10C, TRMU,
TRPC4, TRPC4AP, TRPM8, TRPS1, TSHZ3, TSLIG3A, TSPAN18, TSR1, TTC19, TTC27, TTC28, TTC39C, TTC8, TTPAL, TTYH2, TUBA4A, TUBD1, TVP23B, TXNDC17, TXNDC5, TXNIP, TYK2, TYW2, UAP1, UBE2A,
UBE2E2, UBE2G1, UBE2L6, UBE2V2, UBFD1, UEVLD, UGCG, UGGT2, UGT1A7, UHRF1, ULBP2, UNC5B, UPF3B, USB1, USP13, USP22, USP32, UTP14A, UTP23, VASH1, VCF1, VDAC3, VDR, VEPH1, VGLL4,
VKORC1L1, VPS53, VTI1B, VWA5A, WASF3, WDFY1, WDR1, WDR12, WDR81, WIPI1, WNT5A, WNT5B, WRAP53, WT1, WWC1, XXYLT1, YIPF4, YIPF5, YPEL5, YTHDF2, YTHDF3, YWHAE, YWHAZ, ZBED5, ZBTB38,
ZBTB4, ZBTB7A, ZC3H15, ZDHHC9, ZEB2, ZFPM2, ZFY, ZMIZ1, ZMYND8, ZNF148, ZNF232, ZNF24, ZNF286A, ZNF512, ZNF608, ZNF654, ZNF707, ZNF714, ZNF804A, ZSWIM1, ZSWIM2

Gene list: GSE235701,GSE261434 0 V 1 ENASIDENIB HUMAN
Study: GSE235701, GSE261434
